Compound: isoconazole
Species: Homo sapiens
Database: DSigDB
Evidence: expression signature from Connectivity Map microarrays

Down in HL60 cells (1):
ADM

Up in HL60 cells (3):
- ALAS1 (5'-aminolevulinate synthase 1)
- EIF2AK3 (eukaryotic translation initiation factor 2 alpha kinase 3)
- IFRD1 (interferon related developmental regulator 1)

Up in MCF7 cells (12):
ATF3, DDIT3, DDIT4, DLX2, DNAJB9, EGR1, FOS, GDF15, JUN, MAFF, PMAIP1, SLC7A11

Up in PC3 cells (3):
- ATF3 (activating transcription factor 3)
- HSPA6 (heat shock protein family A (Hsp70) member 6)
- PMAIP1 (phorbol-12-myristate-13-acetate-induced protein 1)
